Gene list: Id4-Egfp Undifferentiated Spermatogonia Subpopulations GSE83311 1
Species: Mus musculus
Database: Enrichr library RNAseq Automatic GEO Signatures Mouse
Study: GSE83311
Set type: genes differentially expressed between conditions of a GEO RNA-seq study

Up-regulated or higher (250):
A630001G21Rik, Adam30, Adam33, Adgrl2, Afg1l, Agpat4, Ahcyl, Akap5, Akr1b8, Ano7, Ap1b1, Apba2, Arhgap31, Arhgap9, Arhgef17, Atp2a1, B4gat1, Baiap2, Bcl6b, Brf2, Brinp2, Brme1, Btbd9, Btf3-ps1, Capn10,
Cbln2, Ccdc136, Cdc25b, Cdh13, Cfap74, Chn2, Cited2, Clasrp, Clip4, Cmtr1, Cotl1, Cphx1, Cpne7, Ctdp1, Dbx2, Dgkk, Dhx58, Dhx8, Dis3l, Dmrt3, Dnah7c, Dpysl2, Dusp6, Dyrk1b, Ell3,
En1, Eomes, Epop, Esrp1, Etv4, Etv5, Exosc10, Fam13a, Fam149a, Fam3d, Fam43a, Fam43b, Fank1, Fblim1, Fbxo27, Fbxw4, Fgd1, Fgd5, Fgr, Flot2, Foxc2, Fryl, Fscn1, Fst, Fyn,
Gfpt2, Gfra1, Ggt5, Glb1l3, Glyr1, Gm12573, Gm12726, Gm13237, Gm13988, Gm15093, Gm15459, Gm2026, Gm20431, Gm20683, GM20721, Gm2223, Gm26965, Gm4149, Gm4518, Gm5071, Gm6170, Gm8011, Gm9742, GM9747, Gnas,
Golga4, Gpat4, Gpc2, Gpsm3, H2-T22, Heph, Hsd17b14, Hsf5, Icosl, Igtp, Iho1, Insr, Iqub, Irf6, Irx3, Itga3, Jdp2, Kirrel2, Klc4, Kmt2d, Kpna2rt, Ksr1, Lasp1, Lonp2, Lrp1,
Lrp10, Lrrc4, Lrrk2, Mad1l1, Mapk7, Mapkapk5, Mark1, Med14, Med16, Mink1, Mmp14, Mmp9, Mta2, Mtus1, Mybbp1a, Myo1a, Nadsyn1, Nherf1, Nphp1, Nphp3, Nrbp2, Nsf, Olah, Opn4, Optn,
P2rx5, Pacs2, Pagr1a, Parva, Pcbp4, Pced1b, Peli2, Phlda1, Phyh, Pik3r2, Pip4k2a, Pip4k2c, Pkn1, Plaur, Plcb2, Plcl1, Plk3, Plxdc2, Ppargc1a, Ppm1h, Ppm1m, Ppp1r3b, Prkcb, Prmt2, Ptpn13,
Ptpn9, Pwwp4b, Rab4a, Ralgds, Rapgef3, Rasa3, Rec8, Ret, Rfx8, Rnd3, RP23-253I14.4, RP23-62O7.9, Rpl17-ps8, Rpl36-ps3, Rps13-ps1, S100a6, Sap30l, Sbf1, Scn1b, Scn7a, Septin11, Sez6l2, Shroom3, Sipa1l2, Sirpa,
Slamf8, Slc10a3, Slc24a5, Slc30a2, Slc38a1, Slc44a2, Slc4a3, Slc66a2, Snapc4, Sox13, Sp140, Speg, Sphk1, Spry1, Sptbn2, Sspn, Sstr5, St18, Suds3, Suv39h1, Sv2b, Tada3, Tes3-ps, Thnsl2, Tk2,
Tmc8, Tmem132c, Tmem132e, Tnfsf4, Tnip1, Tox2, Tril, Trim38, Tspan8, Tubg2, Tunar, Tut7, Unc79, Usp11, Usp4, Vsx1, Xrcc3, Ybx1-ps2, Zfp334, Zfp457, Zfp7, Zfp710, Zfyve1, Zhx3, Zkscan5

Down-regulated or lower (250):
1700013H16Rik, 1700066M21Rik, 2210408I21Rik, 2310030G06Rik, 3830403N18Rik, 4930523C07Rik, Aasdhppt, Acbd7, Acer3, AF366264, AI987944, Antxr2, Ap3s1, Aph1b, Apoo, Aqp11, Arhgef26, Armh4, Arxes2, B3gat2, Bche, Bnip3, Bpnt2, C1d, C1galt1,
C330018D20Rik, Calm2, Ccdc126, Ccdc152, Ccne2, Ccng1, Cd55, Cd63, Cdc50a, Cenpk, Cenpp, Cfap69, Chmp2b, Cibar1, Cited1, Cldn1, Cnksr2, Col4a3, Crabp1, Ct55, Ctf2, Ctso, Cyp2r1, Dcaf10, Dchs1,
Dmac2l, Dmrtc1b, Doc2a, Dpy19l1, Dram2, Drc8, Dusp12, Dynlt2a2, Dynlt2b, Dynlt3, Eaf2, Eda2r, Eif1ax, Elmod2, Elovl4, Emc7, Eny2, F3, Fam199x, Fgf13, Fkbp3, Fundc1, Gal, Galnt12, Gbp6,
Gchfr, Gcm1, Gli2, Cycs, Gm10644, Gm10778, Gm1140, Gm12591, Gm13135, Gm14125, Gm14388, Gm14434, Gm14692, Gm15443, Gm17655, Gm2381, Gm28557, Gm28661, Gm29609, Gm3055, Gm3173, Gm3667, Gm42878, Gm45062, Gm527,
Gm6871, Gm8116, Gm9797, Gnpnat1, Grik5, Grk1, Gtf2a2, H2ac1, H2az1, H2bc1, H2bc15, H3c14, H3f4, H4c16, Hacd1, Hapln4, Hcn1, Hs6st2, Ifi208, Igsf10, Immp1l, Katnbl1, Kcnd3, Kctd15, Klhl9,
L1cam, Lingo2, Lonrf3, Lrr1, Ly6k, Lynx1, Lyset, Mal, Maob, Mblac2, Mbtps2, Megf9, Meioc, Met, Mlf1, Mmgt1, Mobp, Mplkip, Mrgpre, mt-Atp6, mt-Co2, mt-Cytb, mt-Nd1, Mterf1a, Mycbp,
Nat1, Nbdy, Necab1, Nek7, Nfkbie, Nr0b1, Orc4, Ostm1, Panx1, Paqr5, Pgrmc1, Phlda3, Picalm, Pigw, Polr1f, Prelid2, Prss50, Rab32, Rbmyf8, Rcn2, Retreg1, Rfk, Rflna, Rhod, Rida,
Rnf13, RP23-316L10.2, Rpe, Rpp40, Rps13-ps2, Rsbn1, Runx3, Sack1c, Sarnp, Scoc, Sec11c, Serp1, Serpine2, Sgcd, Shld2, Sirt1, Slc30a1, Slc30a4, Slc31a1, Slc33a1, Slc35a3, Slc35a5, Slc35f5, Slc35g1, Slc46a1,
Smim10l1, Smim8, Spopl, St6galnac2, Sumo2, Sycp3, Tcea3, Tex12, Tex30, Thap6, Timm8a1, Tmcc3, Tmed7, Tmem167, Tmsb15l, Tmx1, Trappc2, Trim33, Tstd3, Ttc32, Ube2v2, Ubxn2b, Uchl3, Usp45, Vamp7,
Vmn1r53, Wtap, Xlr, Xlr4a, Xlr4b, Xlr4c, Xlr4d-ps, Zdhhc2, Zfand4, Zfand6, Zfp1003, Zfp119b, Zfp125, Zfp458, Zfp51, Zfp758, Zfp781a, Zfp788, Zfp809, Zfp932, Zfp934, Zfp958, Zfp97, Zic5, Zpbp2
